Organism: Homo sapiens
Source: Harmonizome dataset Tahoe Therapeutics Tahoe 100M Perturbation Atlas
Set type: drug perturbation
Association: gene-drug perturbation associations by differential expression of gene following drug perturbation
Measurement: gene expression by RNA-seq

Increased expression (100):
- FGFR2 (fibroblast growth factor receptor 2)
- PDIA3 (protein disulfide isomerase family A member 3)
- EEF1G (eukaryotic translation elongation factor 1 gamma)
- HSPA5 (heat shock protein family A (Hsp70) member 5)
- PGK1 (phosphoglycerate kinase 1)
- FTH1 (ferritin heavy chain 1)
- P4HB (prolyl 4-hydroxylase subunit beta)
- HSP90B1 (heat shock protein 90 beta family member 1)
- GOLGA4 (golgin A4)
- CLTC (clathrin heavy chain)
- ATXN1 (ataxin 1)
- GFPT1 (glutamine--fructose-6-phosphate transaminase 1)
- HMGA1 (high mobility group AT-hook 1)
- ARHGAP32 (Rho GTPase activating protein 32)
- ZFAND3 (zinc finger AN1-type containing 3)
- FNDC3B (fibronectin type III domain containing 3B)
- RAB1A (RAB1A, member RAS oncogene family)
- BIRC6 (baculoviral IAP repeat containing 6)
- ANLN (anillin, actin binding protein)
- IARS1 (isoleucyl-tRNA synthetase 1)
- SLC2A1 (solute carrier family 2 member 1)
- HERPUD1 (homocysteine inducible ER protein with ubiquitin like domain 1)
- ESRP1 (epithelial splicing regulatory protein 1)
- PMM2 (phosphomannomutase 2)
- HYOU1 (hypoxia up-regulated 1)
- ZCCHC7 (zinc finger CCHC-type containing 7)
- COG5 (component of oligomeric golgi complex 5)
- H1-0 (H1.0 linker histone)
- PPP6R3 (protein phosphatase 6 regulatory subunit 3)
- EEF2 (eukaryotic translation elongation factor 2)
- AGAP1 (ArfGAP with GTPase domain, ankyrin repeat and PH domain 1)
- MBNL2 (muscleblind like splicing regulator 2)
- HM13 (histocompatibility minor 13)
- CTNNB1 (catenin beta 1)
- NBAS (NBAS subunit of NRZ tethering complex)
- COPG1 (coat protein complex I subunit gamma 1)
- PDIA4 (protein disulfide isomerase family A member 4)
- ANKHD1 (ankyrin repeat and KH domain containing 1)
- TAF1D (TATA-box binding protein associated factor, RNA polymerase I subunit D)
- RPN1 (ribophorin I)
- KLHL29 (kelch like family member 29)
- DNAJC3 (DnaJ heat shock protein family (Hsp40) member C3)
- SEC31A (SEC31 homolog A, COPII component)
- GARS1 (glycyl-tRNA synthetase 1)
- NFE2L1 (NFE2 like bZIP transcription factor 1)
- SRP54 (signal recognition particle 54)
- NUFIP2 (nuclear FMR1 interacting protein 2)
- CNOT1 (CCR4-NOT transcription complex subunit 1)
- CCNL1 (cyclin L1)
- MYH9 (myosin heavy chain 9)
- RBM39 (RNA binding motif protein 39)
- S100A6 (S100 calcium binding protein A6)
- ZNF292 (zinc finger protein 292)
- FLNB (filamin B)
- SEC23B (SEC23 homolog B, COPII component)
- KRT17 (keratin 17)
- SPAG9 (sperm associated antigen 9)
- SEL1L (SEL1L adaptor subunit of SYVN1 ubiquitin ligase)
- SEC61A1 (SEC61 translocon subunit alpha 1)
- SPTBN1 (spectrin beta, non-erythrocytic 1)
- PHC3 (polyhomeotic homolog 3)
- ANKRD10 (ankyrin repeat domain 10)
- LAMB3 (laminin subunit beta 3)
- ANKRD17 (ankyrin repeat domain 17)
- ITCH (itchy E3 ubiquitin protein ligase)
- PUM2 (pumilio RNA binding family member 2)
- ACTG1 (actin gamma 1)
- PTPN12 (protein tyrosine phosphatase non-receptor type 12)
- FNIP1 (folliculin interacting protein 1)
- MORF4L2 (mortality factor 4 like 2)
- HELZ (helicase with zinc finger)
- SLCO1B3 (solute carrier organic anion transporter family member 1B3)
- HKDC1 (hexokinase domain containing 1)
- NUP58 (nucleoporin 58)
- WSB1 (WD repeat and SOCS box containing 1)
- TBL1XR1 (TBL1X/Y related 1)
- AVL9 (AVL9 cell migration associated)
- SREBF2 (sterol regulatory element binding transcription factor 2)
- MON2 (MON2 regulator of endosome-to-Golgi trafficking)
- CEMIP (cell migration inducing hyaluronidase 1)
- AFDN (afadin, adherens junction formation factor)
- YARS1 (tyrosyl-tRNA synthetase 1)
- PICALM (phosphatidylinositol binding clathrin assembly protein)
- PREPL (prolyl endopeptidase like)
- TM9SF3 (transmembrane 9 superfamily member 3)
- RPS6 (ribosomal protein S6)
- NPSR1 (neuropeptide S receptor 1)
- SRRM2 (serine/arginine repetitive matrix 2)
- CTNNA1 (catenin alpha 1)
- GANAB (glucosidase II alpha subunit)
- PAPOLA (poly(A) polymerase alpha)
- KIF5B (kinesin family member 5B)
- PKM (pyruvate kinase M1/2)
- STT3A (STT3 oligosaccharyltransferase complex catalytic subunit A)
- SUN1 (Sad1 and UNC84 domain containing 1)
- RB1CC1 (RB1 inducible coiled-coil 1)
- ITPR3 (inositol 1,4,5-trisphosphate receptor type 3)
- CADPS2 (calcium dependent secretion activator 2)
- CTNND1 (catenin delta 1)
- C6orf62 (chromosome 6 open reading frame 62)

Decreased expression (100):
- TMSB10 (thymosin beta 10)
- FTL (ferritin light chain)
- EZR (ezrin)
- HSP90AA1 (heat shock protein 90 alpha family class A member 1)
- LMO7 (LIM domain 7)
- LOC102724023 (glutamine amidotransferase class 1 domain containing 3B)
- PPDPF (pancreatic progenitor cell differentiation and proliferation factor)
- GPRC5A (G protein-coupled receptor class C group 5 member A)
- NDRG1 (N-myc downstream regulated 1)
- ARL6IP1 (ARL6 interacting reticulophagy regulator 1)
- RPS12 (ribosomal protein S12)
- HSP90AB1 (heat shock protein 90 alpha family class B member 1)
- CALM1 (calmodulin 1)
- RPS3 (ribosomal protein S3)
- ATF7IP2 (activating transcription factor 7 interacting protein 2)
- RPL31 (ribosomal protein L31)
- RPS17 (ribosomal protein S17)
- S100A10 (S100 calcium binding protein A10)
- CST3 (cystatin C)
- LIMA1 (LIM domain and actin binding 1)
- YWHAB (tyrosine 3-monooxygenase/tryptophan 5-monooxygenase activation protein beta)
- LAMA4 (laminin subunit alpha 4)
- ATP1B1 (ATPase Na+/K+ transporting subunit beta 1)
- IFI6 (interferon alpha inducible protein 6)
- RPL19 (ribosomal protein L19)
- IFI27 (interferon alpha inducible protein 27)
- TPM4 (tropomyosin 4)
- EIF2AK2 (eukaryotic translation initiation factor 2 alpha kinase 2)
- EPCAM (epithelial cell adhesion molecule)
- PTMA (prothymosin alpha)
- ITGA2 (integrin subunit alpha 2)
- VCL (vinculin)
- RPS8 (ribosomal protein S8)
- LYZ (lysozyme)
- RPL5 (ribosomal protein L5)
- ANXA1 (annexin A1)
- HNRNPH1 (heterogeneous nuclear ribonucleoprotein H1)
- MACC1 (MET transcriptional regulator MACC1)
- YBX1 (Y-box binding protein 1)
- AREG (amphiregulin)
- CALM2 (calmodulin 2)
- TNFRSF21 (TNF receptor superfamily member 21)
- RPS5 (ribosomal protein S5)
- NCEH1 (neutral cholesterol ester hydrolase 1)
- ASPH (aspartate beta-hydroxylase)
- FOS (Fos proto-oncogene, AP-1 transcription factor subunit)
- RPL32 (ribosomal protein L32)
- CLDN4 (claudin 4)
- EMP1 (epithelial membrane protein 1)
- WWC1 (WW and C2 domain containing 1)
- ITGA6 (integrin subunit alpha 6)
- MYOF (myoferlin)
- MUC1 (mucin 1, cell surface associated)
- EDN1 (endothelin 1)
- TUBA1B (tubulin alpha 1b)
- EGR1 (early growth response 1)
- IFITM3 (interferon induced transmembrane protein 3)
- NUCKS1 (nuclear casein kinase and cyclin dependent kinase substrate 1)
- CYSTM1 (cysteine rich transmembrane module containing 1)
- RPLP1 (ribosomal protein lateral stalk subunit P1)
- INSIG1 (insulin induced gene 1)
- SKAP2 (src kinase associated phosphoprotein 2)
- CEACAM5 (CEA cell adhesion molecule 5)
- INTS6 (integrator complex subunit 6)
- GPHN (gephyrin)
- RPL21 (ribosomal protein L21)
- RPL28 (ribosomal protein L28)
- LIPH (lipase H)
- TMC5 (transmembrane channel like 5)
- TOP2A (DNA topoisomerase II alpha)
- ACTN4 (actinin alpha 4)
- RPL26 (ribosomal protein L26)
- BAIAP2L1 (BAR/IMD domain containing adaptor protein 2 like 1)
- CCT4 (chaperonin containing TCP1 subunit 4)
- EEF1D (eukaryotic translation elongation factor 1 delta)
- DNAJA1 (DnaJ heat shock protein family (Hsp40) member A1)
- KLF6 (KLF transcription factor 6)
- FDFT1 (farnesyl-diphosphate farnesyltransferase 1)
- FOSL1 (FOS like 1, AP-1 transcription factor subunit)
- TIMP1 (TIMP metallopeptidase inhibitor 1)
- CBX3 (chromobox 3)
- STK17A (serine/threonine kinase 17a)
- PIK3CB (phosphatidylinositol-4,5-bisphosphate 3-kinase catalytic subunit beta)
- MYL6 (myosin light chain 6)
- ACSL3 (acyl-CoA synthetase long chain family member 3)
- C6orf132 (chromosome 6 open reading frame 132)
- RPL36AL (ribosomal protein L36a like)
- LMNA (lamin A/C)
- UQCRQ (ubiquinol-cytochrome c reductase complex III subunit VII)
- MYO1E (myosin IE)
- KPNB1 (karyopherin subunit beta 1)
- RAB11FIP1 (RAB11 family interacting protein 1)
- KTN1 (kinectin 1)
- PSMA7 (proteasome 20S subunit alpha 7)
- FHL2 (four and a half LIM domains 2)
- DDX60 (DExD/H-box helicase 60)
- ATP5F1B (ATP synthase F1 subunit beta)
- PCDH7 (protocadherin 7)
- GABARAPL2 (GABA type A receptor associated protein like 2)
- UGCG (UDP-glucose ceramide glucosyltransferase)

Set: Glycyrrhizic acid_KATO III
Glycyrrhizic acid perturbation in KATO III cell line (Tahoe Therapeutics)
